Set: ZBTB20 DEFICIENCY MOUSE GSE19513 CREEDSID GENE 544
Species: Mus musculus
Database: Enrichr library TF Perturbations Followed by Expression
Study: GSE19513
Set type: genes differentially expressed after knockdown, knockout, mutation or overexpression of the named gene
Resource: http://www.ncbi.nlm.nih.gov/geo/

Up-regulated or higher (230):
Abi2, Aco2, Actb, Actg1, Actr2, Actr3, Actr3b, Adgrb3, Adgrl2, ADSS, Amph, Anapc5, App, Armcx2, Arrdc3, Astn1, Atp2a2, Atp5f1a, Atp5f1b, Atp6v0e2, Atp9a, Basp1, Bcl11b, Bhlhe22, Cadps,
Calm1, Calm2, Caln1, Camk2b, Capza2, Ccni, Cct6a, Cct7, Ccz1, Cd200, Cd24a, Cdh2, Cep170, Chl1, Clstn2, Cntn1, Cpe, Crmp1, Csde1, Ctnnb1, Cyria, Cyrib, Dcx, Ddx3x, Ddx5,
Dhx15, Dnaja1, Dner, Dpysl2, Dpysl3, Dstn, Dync1i1, Dync1i2, Eef1a1, Eef1a2, Eef2, Eif3c, Eif4a2, Eif4g2, Eif4h, Eif5, Enc1, Fabp7, Fam124a, Fam168b, Fam171b, Fasn, Fat1, Fat4, Fgf13,
Fmnl2, Fosl2, Foxg1, Gdi2, Glud1, Gnb1, Gng10, Gng2, Gpbp1, Gpd2, Gpm6a, Gpm6b, Hmgcs1, Hnrnpa0, Hnrnpa2b1, Hnrnpa3, Hnrnpab, Hnrnph2, Hnrnpk, Hnrnpu, Hspa5, Hspa8, Id2, Ints6, Itfg1,
Itpr1, Ivns1abp, Jph4, Kctd12, Kdm2b, Kif3c, Kifap3, Klhl23, L1cam, Ldb2, Lin7c, Lrrc58, Lrrn3, Fez1, Maged1, Map2, Mapre2, Mapt, Marchf6, Marcks, Marcksl1, Matr3, Mef2c, Mff, Mgat4b,
Mllt11, Mmd, Morf4l2, Mpped1, Mrfap1, Mturn, Myh10, Nae1, Nap1l4, Nbea, Nckap1, Ndfip1, Nedd4, Neurod6, Nono, Npm1, Nptn, Nr2f1, Nr4a3, Nrep, Nts, Nxph3, Oga, Opcml, Pabpc1,
Pcdhga10, Pdha1, Pgrmc1, Picalm, Pkia, Ccn3, Pou3f3, Ppp2ca, Ppp2r1a, Ppp2r2b, Prkar1a, Prnp, Prrc2b, Ptbp2, Ptp4a1, Ptprz1, Rab6a, Reep1, Rnf145, Rnps1, Rpl23, Rpl3, Rpl39, Rpl4, Rpn1,
Rprm, Rps13, Rps27a, Rtn3, Rtn4, Satb2, Scarb2, Sec61a2, Serinc1, Serpini1, Sertm1, Sgk1, Sh3bgrl, Slc25a46, Slc4a10, Slc6a15, Smim13, Snrpe, Snx17, Sox11, Sparcl1, Sptan1, Srsf1, Srsf5, Ssr3,
Stmn1, Stt3b, Stx7, Sumo2, Sybu, Syn1, Syt4, Tcf4, Tcp1, Tkt, Tmem170b, Tmsb4x, Ttc3, Ttr, Ttyh3, Tuba1a, Tuba1b, Tubb2b, Tubb3, Uba1, Ulk2, Usp22, Vcp, Vps35, Vstm2a,
Wdr45b, Xist, Ywhae, Zbtb18, Zranb2

Down-regulated or lower (299):
Erh Ldha Cfl1 Sh3bgrl3 Tmem259 Dbi Cox5b C1qbp Selenop Ndufc1 Rpl13a Rps19bp1 Vdac1 Rpl35a Rpl9 Atp6v1d Dlx1 Ppib Jpt1 Fxyd6 Higd2a Atp6v0c Ube2e1 Rpl11 Hycc1
Cox5a Atp1b3 Ckb Bex4 Resp18 Gnai2 Atp5mc3 Trappc3 Cst3 Psme1 Nfu1 Lyrm4 Ranbp1 Aldob Kctd13 Pfdn6 Akr1a1 Rac3 Rplp2 Rpl34 Ndufv3 Ndufa2 Rpl12 Mpc1 Cox14
Rps29 Bex2 Gap43 Dynll1 Itm2b Ndufb11 Cyp2e1 Gpx1 Ube2s Atp6v1f Rpl27 Bloc1s2 Fth1 Chchd1 Chchd2 Fau Ndufv2 Ahsg Sparc Calb2 Nalf1 Hsbp1 Rpl36 Rps21 Rpl37a
Uqcrh Ndufa12 Cck Cox6c Rps20 Psmb4 Tmem50a Hpca Klhl13 Romo1 Rps14 Rbp4 Rpl28 Ndufa8 Atp5pd Calm3 Ndufs3 Smdt1 Sar1b Cox4i1 Snrpa Trappc6b Sf3b6 Rpl38 Crym
Gc Psma5 Ndufa1 Apoa1 Stmn3 Mrps18c Psmb5 Dctn3 Scg5 Eif3k Fam98b Bod1 Rpl18a Rpl26 Pabpn1 Tbca Bex1 Rab3a Rps7 Sem1 Pcp4 Rpl41 Cox6b1 Ddit4 Tubb4a
Ndn Nap1l5 Eid2 Vdac2 H2az1 Ndufa3 Zcchc12 Rps26 Rpl18 Nnat Prdx5 Aldoa Pgk1 Ptma Gstm5 Cox7c Psma3 Spag7 Rpl32 Pin1 Meg3 Rps23 Hpx Oaz1 Arl3
Neurod1 Zic1 Isl1 Elp5 Spcs1 Cd81 Fgg Caly Dad1 Alb Psma4 Pebp1 Timm13 Rpl21 Serpine2 Rpl35 Rps25 Coxfa4 Rheb Snhg11 Laptm4a Bhmt Dynll2 Slc25a5 Tmem130
Apoa2 Cox19 Stmn4 Cmip Rtn1 Eif4a1 Tma7 Rps17 Tspan13 Bsg Plpp3 Pfn1 Lamtor3 Rplp1 Gsk3a Ndufa7 Pdxp Srp9 Lxn Rps10 Rpl22l1 Selenok Pdcd6 Ndufc2 Prdx1
Bloc1s1 Camk2n2 Apoc1 Rpl17 Rps15 Elavl3 Rpl36al Rpl36a Ap2m1 Paip2 Vstm2l Atp5f1e Glrx5 Atp5pb Tspan7 Rpl6 Rpl15 Uchl1 Vsnl1 Ywhah Tceal8 Scg2 Nme2 Pdap1 Cox7a2l Gstp1
Eif3f Hmgn3 Ndufb3 Rpl13 Tecr Cops9 Pdcd5 Emc2 Tceal9 Glul Atp5pf Bex3 Selenow Cox8a Rnf182 Rps9 Il5 Cadm4 Rpl24 Gng3 Apoe Snrnp27 Srp19 Atp5mk Tmem256
Eif5a Tbcb Cox7a2 Uqcrb Flnb Gas5 Dynlrb1 Vps28 Fabp5 Rpl19 Ndufa6 Rps5 Polr2k Slc24a3 Psmb6 Eef1e1 Gabarap Map1lc3a Pgam1 Itm2c Bri3 Atp5f1d Tmsb10 Sox2 Pafah1b3 Rps3
Mif Cox6a1 Rps19 Rpl23a Ly6h Coa3 Naca Mien1 Naxd Arpc3 Celf4 Snx3 Lpl Fabp1 Psma2 Snca Brk1 Cisd1 Rpl22 Nedd8 Hspe1 Mdh2
